BRD-K12502280_TG-101348_HA1E_24_h_3.33_um
Homo sapiens, Harmonizome dataset LINCS L1000 CMAP Signatures of Differentially Expressed Genes for Small Molecules

Set type: small molecule perturbation
Association: gene-small molecule associations by differential expression of gene following small molecule perturbation
Measurement: gene expression by L1000 assay

Increased expression (58):
TRAPPC6A, IRS2, GSDMB, RETREG1, CREG1, MAN1C1, C14orf132, PPL, EFEMP1, ADH1B, FBN2, MAF, DUOX2, SELENOP, NVL, CTSK, PIK3R3, LIMCH1, ASS1, NR2F1, RAB31, CALCA, EDNRA, SATB1, PCDH9,
CD44, STXBP1, CAMK2N1, NTS, SOBP, CD9, ASPN, CHI3L1, CDO1, SQSTM1, TPD52L1, PHYH, COL3A1, PRKAR2B, CTSH, BEX3, ALDH3A2, CDK5RAP3, SCPEP1, SERPINF1, CES2, GPNMB, TFF1, CHAC1, FBLN1,
NUPR1, NELL2, 1060P11.3, ALDH2, MOXD1, H1-2, TENM1, PER3

Decreased expression (85):
- TXNDC9 (thioredoxin domain containing 9)
- ICAM1 (intercellular adhesion molecule 1)
- CCL2 (C-C motif chemokine ligand 2)
- CBR3 (carbonyl reductase 3)
- UGDH (UDP-glucose 6-dehydrogenase)
- MAP4K4 (mitogen-activated protein kinase kinase kinase kinase 4)
- SLC26A2 (solute carrier family 26 member 2)
- FOSL1 (FOS like 1, AP-1 transcription factor subunit)
- LDLR (low density lipoprotein receptor)
- FABP7 (fatty acid binding protein 7)
- LAMC2 (laminin subunit gamma 2)
- TNFAIP2 (TNF alpha induced protein 2)
- IL6ST (interleukin 6 cytokine family signal transducer)
- XIST (X inactive specific transcript)
- TPM1 (tropomyosin 1)
- FKBP14 (FKBP prolyl isomerase 14)
- PDGFA (platelet derived growth factor subunit A)
- STK17A (serine/threonine kinase 17a)
- CLIC3 (CLIC family member 3)
- PLOD2 (procollagen-lysine,2-oxoglutarate 5-dioxygenase 2)
- SERPINE1 (serpin family E member 1)
- SCD (stearoyl-CoA desaturase)
- AREG (amphiregulin)
- IL32 (interleukin 32)
- RRAS2 (RAS related 2)
- SH3GLB1 (SH3 domain containing GRB2 like, endophilin B1)
- TM4SF1 (transmembrane 4 L six family member 1)
- CRYZ (crystallin zeta)
- IGF2BP3 (insulin like growth factor 2 mRNA binding protein 3)
- CCL20 (C-C motif chemokine ligand 20)
- ABCE1 (ATP binding cassette subfamily E member 1)
- UGCG (UDP-glucose ceramide glucosyltransferase)
- EGF (epidermal growth factor)
- MAPK13 (mitogen-activated protein kinase 13)
- SQLE (squalene epoxidase)
- INSIG1 (insulin induced gene 1)
- BIRC3 (baculoviral IAP repeat containing 3)
- SLC35F2 (solute carrier family 35 member F2)
- FZD6 (frizzled class receptor 6)
- IGFBP3 (insulin like growth factor binding protein 3)
- STK10 (serine/threonine kinase 10)
- ERAP2 (endoplasmic reticulum aminopeptidase 2)
- CAV1 (caveolin 1)
- ANPEP (alanyl aminopeptidase, membrane)
- MLLT11 (MLLT11 transcription factor 7 cofactor)
- MSMO1 (methylsterol monooxygenase 1)
- G3BP1 (G3BP stress granule assembly factor 1)
- SLC5A6 (solute carrier family 5 member 6)
- BCL2A1 (BCL2 related protein A1)
- RRS1 (regulator of ribosome synthesis 1)
- NT5E (5'-nucleotidase ecto)
- CXCL8 (C-X-C motif chemokine ligand 8)
- PLAT (plasminogen activator, tissue type)
- PON2 (paraoxonase 2)
- TNFAIP3 (TNF alpha induced protein 3)
- HAPLN1 (hyaluronan and proteoglycan link protein 1)
- BCAT1 (branched chain amino acid transaminase 1)
- CRIM1 (cysteine rich transmembrane BMP regulator 1)
- SUB1 (SUB1 regulator of transcription)
- MUC16 (mucin 16, cell surface associated)
- MGLL (monoglyceride lipase)
- GLIPR1 (GLI pathogenesis related 1)
- GBP1 (guanylate binding protein 1)
- SLC39A14 (solute carrier family 39 member 14)
- MOK (MOK protein kinase)
- TNFAIP6 (TNF alpha induced protein 6)
- PRSS23 (serine protease 23)
- GLS (glutaminase)
- CRIP2 (cysteine rich protein 2)
- GGH (gamma-glutamyl hydrolase)
- ANXA1 (annexin A1)
- PDGFC (platelet derived growth factor C)
- PNO1 (partner of NOB1 homolog)
- PTX3 (pentraxin 3)
- NFKBIA (NFKB inhibitor alpha)
- TNIP1 (TNFAIP3 interacting protein 1)
- CFLAR (CASP8 and FADD like apoptosis regulator)
- EDN1 (endothelin 1)
- OXTR (oxytocin receptor)
- APOD (apolipoprotein D)
- HMGCS1 (3-hydroxy-3-methylglutaryl-CoA synthase 1)
- AK4 (adenylate kinase 4)
- CD200 (CD200 molecule)
- AMIGO2 (adhesion molecule with Ig like domain 2)
- CYP51A1 (cytochrome P450 family 51 subfamily A member 1)
